Gene set: diphenylpyraline-6061
Species: Homo sapiens
Database: Harmonizome dataset CMAP Signatures of Differentially Expressed Genes for Small Molecules
Set type: small molecule perturbation
Association: gene-small molecule associations by differential expression of gene following small molecule perturbation
Measurement: gene expression by microarray

Increased expression (98):
ACTN2, ADRA1D, AMPD3, ANXA2P1, ARHGAP4, ARHGEF28, ARID3B, ARL3, BIN1, BTF3P11, C1S, C2, CCDC40, CCDC70, CD6, CD79A, CEND1, CHRNA6, CHST4, CIZ1, CLBA1, CLCN7, CLEC11A, CPNE7, CRH,
DCTN1, DEPDC5, ECE1, EPS8L3, EPYC, EXPH5, FBXW10B, FRMD1, GNA15, GNRH1, GPER1, GPR137, HROB, HSD17B14, IFI6, INHBA, IPCEF1, ITGB7, KCNIP1, KCNJ2, KCTD17, KDM5A, KIAA1654, KLHL25, KRT15,
LAMP1, LILRB3, LRRC2, MAP2K7, MBD2, MCAM, MSMB, MTMR8, NF2, OPCML, OR2W1, PEX26, PLEKHH3, POFUT2, POLM, QPCT, RASAL2, RFPL3, RGS7, RNF125, ROR2, RPS6KA6, RTN2, SFI1, SGCD,
SLC11A2, SLC24A1, SLC9A5, SLC9A8, SOCS3, SOCS7, SORBS2, SPOCK2, SSX3, STK24, SYCP1, TAOK2, TBCD, TNFRSF25, TRA, TRPM8, TTC38, UCN, VWA5A, WASL, WHRN, ZNF224, ZNF710

Decreased expression (95):
ABHD17B, ACADS, ACBD4, ADGRG2, ASPHD1, AUTS2, C8orf44, CAPG, CCNO, CDK3, CDON, CFAP69, CHRNA9, CHRNB2, CLCN6, CRMP1, CRY2, CTSF, CYP2B7P, CYP7B1, DNM3, DPF3, DZANK1, EN2, ENO3,
ERCC5, ETV6, FAM169A, FAM76A, FBXO2, FKBP10, GID4, GMPR, GPR21, GSTP1, HAND1, HOXC5, HOXD11, ICOS, INO80D, INSL4, ITGA3, ITGAX, KCNJ14, LLPH, LMTK2, LMX1B, LY86, LYL1, MAP3K8,
MUC3A, NDE1, NEUROD4, NPM3, PDE5A, PDLIM2, PGGHG, PODNL1, POLR1F, POMT2, PRKCE, QSER1, RAC3, RHBDD3, RNF122, RNF39, RPL10L, SCGB2A2, SEC14L5, SEMA7A, SGCG, SLC16A10, SLC17A2, SLC3A1, SLC5A1,
SLC7A2, SOAT2, SPARCL1, STAB2, STARD5, TBX19, TNFRSF13B, TNFRSF8, TOP6BL, TOR4A, TRDMT1, USB1, VIPR1, VN1R1, VPS9D1, ZBED8, ZBTB44, ZNF362, ZNF480, ZNF532
